CPC012 HT29 6H-BRD-K82857306-10.0
Homo sapiens, Enrichr library LINCS L1000 Chem Pert

Set type: genes differentially expressed after treatment with a drug or compound
Resource: https://clue.io/

Up-regulated or higher (33):
ADRB3, AP1S1, AP1S2, ATP6V0A1, ATP8B2, ATXN1, BDH2, BTD, CASP1, CILP, COPE, CUL9, FASTKD5, GUCY1B1, HSPG2, ITGB3, ITPR3, KLK13, LOC1720, MAB21L1, NPAS2, NR2F6, PAIP1, PLAAT1, PMPCA,
PNLIPRP2, PPID, PTPN13, RARB, SQOR, ST3GAL6, TBC1D9, TBKBP1

Down-regulated or lower (17):
- AAGAB (alpha and gamma adaptin binding protein)
- AMPD3 (adenosine monophosphate deaminase 3)
- ASGR2 (asialoglycoprotein receptor 2)
- BRCA2 (BRCA2 DNA repair associated)
- BTBD7 (BTB domain containing 7)
- CALM1 (calmodulin 1)
- CASKIN2 (CASK interacting protein 2)
- CCKBR (cholecystokinin B receptor)
- CD81 (CD81 molecule)
- CLN3 (CLN3 lysosomal/endosomal transmembrane protein, battenin)
- COL11A1 (collagen type XI alpha 1 chain)
- FAM50A (family with sequence similarity 50 member A)
- FKBP1A (FKBP prolyl isomerase 1A)
- FSD1 (fibronectin type III and SPRY domain containing 1)
- STEAP1B (STEAP family member 1B)
- WWOX (WW domain containing oxidoreductase)
- ZWILCH (zwilch kinetochore protein)
